Ibuprofen-54 mg/kg in Corn Oil-Rat-Liver-5d
Rattus norvegicus, Enrichr library DrugMatrix

Set type: genes differentially expressed in rat or human cells and tissues after a compound
Resource: https://ntp.niehs.nih.gov/drugmatrix/

Up-regulated or higher (271):
Ndufs2, Pld2, Adam10, Ddx25, Ibsp, Psme3ip1, Abtb2, Cyp2c11, Ercc3, Mgat3, Sap30bp, Mgat1, Akap4, Cyp2c6, Pabir1, Sparc, Nptxr, Fahd2a, Ccr5, Crmp1, Dnajc3, Asxl1, Hsd17b10, Serpini2, Flna,
Spon2, Txn1, Folr1, Kmt2b, Pxmp2, Prap1, Sycn, Trnt1, Marchf9, Uqcrh, Gatad2b, Perp, Slk, Hspb3, Sema6a, Usp2, Cnnm3, Myd88, Vamp1, Rps17, Zfp536, Tacr1, Olr1, Spp2, Ghdc,
Cyp2e1, Slc6a18, Zfp133, Kcna2, Nrbp1, Adra1b, Banf1, Anapc2, Tnfsf12, Ang, Ceacam9, Pgap6, Pcsk7, SULT1C1, Aadat, Cyp11a1, Cyb5a, Psmb3, Glod5, HSD3B, Acp3, Aifm1, Icam1, Abcb11, Mrps5,
Xirp1, Tln2, Ppp4r3a, Fth1, Ddx24, Os9, C9h2orf69, Ctsh, Klf4, Grik5, Slc7a9, Plat, Pip5k1c, Asic3, Sult1e1, Pklr, Shmt2, Serpina3m, Baat, Vamp4, Efnb3, Dus1l, Rpl29, Fabp7, Cyp1a1,
Rida, Uox, As3mt, Fabp1, Nup188, Rps11, Nradd, Nr0b2, Sars1, LOC690257, Ppm1f, Proc, Gsta3, Fgb, Amfr, Slc28a1, Exosc2, Tnfrsf11b, Sdf2l1, Tpsb2, Aard, Papss1, Ing4, Rnaset2, Acly,
Gna15, Mtus1, Luc7l2, Il2rb, Sdc2, Park7, Fbxw5, Cyp3a18, Kti12, Itih3, Mbd3, Smpdl3a, Vps51, Cd302, Akap6, Isca2, Grm7, Fetub, Lipc, Vps33b, Capn9, Eif4e2, Slc10a1, Inpp5b, Rpl32,
Maml2, Psmb4, Adra2b, Nop10, Wnk4, Nnt, Arhgap8, Zranb3, Ptpn7, Slc17a5, Smad5, Cdc45, Rrp7a, Prelid1, Pla1a, Cyp7a1, ARD1, Cpb2, Dusp2, Gsta2, Rita1, Rnd2, Capn15, Psma4, Zfp280d,
Abi1, Cpn1, B3gnt7, Pgs1, Prpsap2, Ntaq1, Rbm25l1, Scn4a, Rai14, Khk, Dapk1, Atp5mf, Taldo1, Tnfrsf8, Wsb2, Atp5f1c, Orm1, Arhgef7, Ppp1r3c, Mag, Cxcl16, Setd1a, Pkd2, Popdc2, Mat1a,
Cyp4f6, Fam107a, Ran, Hrg, Katnbl1, Map2k5, Zp3, Avpr1a, Faap24, Ripk3, Mif, Asgr2, Myo9a, Slc7a12, Alpk3, Prickle3, Hmga2, Tnf, Rps20, Leng9, Eif3h, Vkorc1, Id3, Rarres2, Bcar3,
Cyp1b1, Gzma, S100b, Gcgr, Chst10, Mllt6, Adora1, Slpi, Pilrb2l2, Rhoc, Sh2b1, Scp2, Pecr, Odc1, Zfp787, C5h1orf210, Mbl1, Eef1b2, Etfb, Hp, Lage3, Muc17, Upb1, CES5, Tbc1d9b,
Emc6, Creb1, Micu2, Gldc, Alb, Srrm2, Vdr, Pirb, Ndufb7, Gorasp1, Slc14a2, Tst, Aox1, Sstr2, P2rx2, Rpl39, Gpha2, Ccng1, Sert1, Adra1d, Pcmtd2

Down-regulated or lower (329):
Uba2, Rmnd5a, Hadh, Selenof, Ftcd, Gstm1, Rps6, Vtn, Ugt2b15, Comt, Ugdh, Ccdc47, Prodh2, St3gal6, Ca3, Pgam1, Timm23, Fbp1, Pgk1, Hspe1, Trappc13, Rpl10a, Apcs, RGD1565157, Macroh2a1,
C13h1orf115, Acsl1, Ces1c, Rps19, Tm4sf4, Cyp2c22, Slc6a13, Clk4, Ddc, Tfrc, Slc25a10, Sult2a1, Dpys, Sar1b, Mdh2, Myh9, C4bpa, Atp5pb, Pgrmc1, Vdac2, Psme1, Hao2, Cycs, Acadvl, Adi1,
Uso1, Zfand6, Slc37a4, Psma5, Csde1, Sephs2, Cpt2, Pxmp4, Pdia3, Itpa, Nsdhl, Dstn, Snx3, Plbd2, UGT1A6, Aldh3a2, Gjb1, Mtarc2, Atp2b1, Dmgdh, Insig2, F5, Alas2, Gamt, Vegfa,
Slc25a3, Plg, Tyrobp, Hspb8, Gckr, Minpp1, Prph, Erlin1, Ppa1, Gadd45a, Ei24, Fmo3, Adtrp, Lhpp, Zfhx4, Acaa2, S100a9, Urah, Osgin1, Ppp2r1b, Lman1, Cpq, Mst1, Selenow, Tmed2,
Yipf5, Adh1c, Smpd1, Prdx2, Atp5f1d, Ubl3, Mgst1, Tat, Sc5d, Acaa1b, Mrpl9, Mlycd, Slc16a1, Anxa1, Serp1, Pdia4, Marchf6, Aspg, Fcgrt, Apoa1, Grpel1, Coa5, Ldha, C4bpb, Rab5if,
Enpp1, Serpina3n, Pemt, Lcat, Dhtkd1, Cebpa, Mrpl28, Bri3, S100a16, Mogs, Pck1, Hspa8, Copa, Rab11a, C1qbp, Rack1, Atp5mc2, Plpbp, Rpl6, C5l1, Snw1, Haao, Ehhadh, Dgat2, Selenop,
Mrpl17, Adora3, Acadl, Prg2, Cd74, Gbe1, Serpina3c, RGD1564906, Lamtor1, Pon1, Maob, Dcxr, Creg1, Napa, Slc27a2, Jun, Sub1, Cbs, Psmc1, Srd5a1, Diaph1, C2, Rbp1, Mtarc1, Tspan12,
Kmo, Tmem97, Canx, Arf4, Atp5mc3, Serpind1, Ece1, Rnf128, Hspa5, Csad, Cops9, LOC120101643, Fads1, Nfe2l2, Pccb, Arap1, Psma6, Ephx1, Babam2, Cxxc5, Akr7a3, Pigr, Acads, Cyp2a2, Uqcrc2,
Kynu, Rpsa, Bsg, C9, Mrps33, Tmem256, Plpp3, Eif5, Akr1d1, Serpina11, Pnrc1, Hprt1, Cth, Cdo1, Fmo5, Cd63, Serpina10, Cdc42, Atp6ap2, G6pc1, Csrp1, Rpl12, Apoe, Znrf1, Hsd17b6,
Mal2, Swi5, Pnpla2, Tmcc2, Hnrnpf, Slc25a20, Gars1, Psmb7, Zfp36l1, Cul3, Acadm, Ctsc, Apoc1, Urod, Plk2, Secisbp2l, Tcp1, Atp1b1, Nedd8, Ssr2, Bzw1, Xpo7, Me1, Pcbp1, Akr1c14,
Notch2, Atf3, Rcbtb2, Mrps23, Litaf, Stt3b, Cox5a, Timm10, Rpl10, Tubb4b, Srsf11, Dnpep, Irf2bpl, Tmem14c, Cideb, Cavin3, Ldhal1, Apoa2, Pttg1ip, Ugp2, Wbp2, Kgd4, Tmbim6, Clu, Ebp,
Tpt1, Btg2, Tram1, Cyp51, Rad23b, Glul, P4hb, Pgrmc2, C18h18orf32, Tars1, RGD1561181, Use1, Apoa5, Fbxo9, Atp5po, Otc, Asgr1, Slc38a3, Itih4, Snrnp25, Rnf8, Slc38a2, Lgals8, Ahcy, Rps3a,
Ak3, Srsf5, Cltc, Slc2a2, Ppif, Acox1, Gk, Tmed7, Abcc6, Hmgn1, Hacd2, Retsat, Ankrd13c, Dynll2, Phb2, Ier2, Rps10, Cox19, Zfp36, Sdcbp, Tmed9, Mrpl16, Pyroxd2, Abcc2, Slc25a25,
Cdc50a, Oaf, Alad, Mpnd
